Organism: Homo sapiens
Source: Harmonizome dataset PerturbAtlas Signatures of Differentially Expressed Genes for Gene Perturbations
Set type: gene perturbation
Association: gene-gene perturbation associations by differential expression of gene A following perturbation of gene B
Measurement: gene expression by RNA-seq

Increased expression (100):
POLR1A ASCC3 ZNF518B INA EIF5 CYLD SLC30A6 PPP1R10 MICALL1 IFNAR1 DCBLD2 TGFBR1 SHISA2 GCC1 SETD7 APPBP2 DCLRE1A EFNB2 DBNL RRP1B RRP15 BRCA1 BRCA2 TASOR PRMT6
UMPS TOP3A CENPB ZNF512B MRPL36 SLC35A4 TRMT1L SEPHS2 IKBIP RCAN1 DARS2 SLF2 CTH AGL E2F7 CDH1 JOSD1 SMARCAD1 ELF1 E2F3 E2F2 CDC6 CDC7 WDR35 SLC7A11
ITGAV HSPA4L GTF2H1 SLC38A1 NCOA5 TLNRD1 ZNF274 ANTXR1 ZCCHC14 PCDH10 ZNF629 KCTD12 ZNF655 NOTCH3 IGF2R TDG BTG2 LRIF1 KIDINS220 TGS1 XRCC2 ASXL2 SLC7A1 NOTCH2 QNG1
SYNE1 FER TMEM45A RASEF MEGF8 ATP6V1C1 MIS12 SLC38A10 GTF2A1 ZNF644 GPRASP2 TNFRSF10D ZC3H4 QSER1 DENND4A PHLDA3 OGFRL1 NSD1 NCR3LG1 MEPCE PRNP FZD6 SLC7A5 PLOD2 SESN2

Decreased expression (100):
GPD1L THAP3 TMEM120A PPARG BNIP1 MVD IAH1 CRYAB CCDC112 PIGL CDK5RAP3 RRAS CPT1C FRMD1 RPL39 STK3 CAT NPRL2 RAB3A NUDT2 LCORL ARHGAP33 MATK NME2 SLC22A17
TOP1MT ANKRD13D MVB12A LARGE2 LSM12 DTD1 UNC119 ZNF449 RPL23 HUS1 YPEL2 PCK1 OST4 GKAP1 KLF11 NDUFS4 TMEM59L FEZ1 RPS10 RPS17 IFT20 EIF4A1 CRAT FBXO44 SUCLG2
SGSM3 PHF1 DRD4 CDHR5 FHL2 MT2A ZFAND2B RGS10 MZT2B GAB2 KRTAP19-1 RABAC1 ALKBH7 LIN7B GABBR1 EXD3 TFAP4 ALG3 PPA2 HIGD2A CHCHD6 GSTA4 TMEM225B AUH BIN1
C1QTNF12 DDAH2 PSRC1 MAST1 ASNS UXT LGALS1 CYSTM1 MSI1 ZNF692 PCGF1 TMSB15A DLG4 CCDC167 ATP5ME LIG3 CSAD ANKRD37 FADS3 MAN2B1 MED30 MXD3 ALDH2 TRPM4 DTNB

Gene set: Perturb_7187_OE_CDH1_SRP279053
OE perturbation targeting CDH1 in HEK293T.rKSHV219 cell line (Study accession: SRP279053) (PerturbAtlas)
